4-Nonylphenol-200 mg/kg in Corn Oil-Rat-Kidney-1d
Rattus norvegicus, Enrichr library DrugMatrix

Set type: genes differentially expressed in rat or human cells and tissues after a compound
Resource: https://ntp.niehs.nih.gov/drugmatrix/

Up-regulated or higher (298):
Osgin1, Vdac3, Pdia3, Ndufb5, Ephx2, Mfn2, Galnt11, Ccni, Entpd4, Ranbp1, Hnrnpk, Acsm2, Pdk2, Rida, Slc22a18, Myh9, Dpp7, Eps8, Atp2b1, Sod2, Bcas2, Dus1l, Tceal8, Churc1, Zfp36,
Rdh16, Lamp1, Wsb2, Eci3, LOC302085, Sypl1, Gdi2, Sugp2, Kiaa1191, Rtl8a, Cltrn, Ube2b, Kat2b, Cs, Acss2, Psph, Acsl1, Nat8f3, Dstn, Clic4, Suclg1, Tprkb, Gclm, Cyb5a, Cyb5b,
Ppm1b, Tmem252, Tst, Gclc, Decr1, Mrfap1, Pah, Tmbim6, Tmed2, Ccng1, LOC690109, Comt, Pxmp4, Sfrp2, Camk2n1, Iah1, Bckdk, Immt, LOC685020, Atp6ap2, Tgoln2, Pitpnb, Emc3, Slco1a1, Cycs,
Sccpdh, Znrf1, Zbtb7a, Ethe1, Snx5, Pgam1, Secisbp2l, Xpo7, Ndfip1, Cmtr1, Ermp1, Clns1a, Ybx3, Calm3, Mtarc2, Uso1, Cubn, Usp14, Mrps7, Cela1, Cops2, RGD1564906, Fmo1, Dnaja2, Rack1,
Palm2akap2, Calb1, Rbis, Dlat, Rb1, Ppp2ca, Rps19, Ip6k1, Cstb, Acadl, Haao, Gpx3, Rab11b, Vdac2, Fth1, Slc3a1, Pgcka1, Dgkg, Acp2, Slc22a1, Purb, Akr7a3, Acads, Ctsh, Rpl23,
Nit2, Lamp2, PTHR1, Nploc4, Slc22a12, Nek9, Txn1, Prlr, Cdc50a, Atp5f1c, Mpst, Slc4a4, Mettl3, Rpl6, Cd48, Tfrc, LOC103690178, Dhtkd1, Sub1, Ca2, Mpc1, Urod, Strip1, Gfm1, Tdrd7,
Anpep, Pttg1ip, Arl8b, Mrps31, Parp16, Cdh1, Pgk1, Psme4, Acaa1b, Slc22a5, Hspbap1, Mtmr6, Hdac6, Mdh2, Ezr, Acaa2, Bend5, Mknk1, Snx6, Dohh, Glyr1, Plpbp, Brox, Atp6v1h, Fzd5,
Cd74, Rbp1, Gatm, Chchd4, Mapk6, Rpsa, Ankrd13c, Ccz1, Psmd12, Sc5d, Tpt1, Acsf3, Farsb, Txndc12, Ctsl, Ovca2, Acadm, Dpp4, Acp5, Prss8, Gamt, Slc6a8, Dio1, Txndc15, Selenop,
Mrps35, Slc3a2, Abcc4, Pklr, Nme2, Slc7a12, Dusp3, Xylb, Rab6a, Hspa5, Atp1b1, Slc38a2, Washc3, Sdf2l1, RGD1565889, Aspa, Slc38a3, Tnc, Enpep, Fam120a, Hacl1, Igfbp5, Gstp1, Plekhb2, Amacr,
Sephs1, Psma4, Cltc, Kdelr1, Copb2, Slc25a10, Ibsp, Golga7, Cib1, Stt3b, Pbld1, Arl2bp, Cops4, Ak3, Bri3, Adtrp, Dmgdh, Hadhb, Grpel1, Ephx1, G3bp2, Ltn1, Cdo1, Uap1l1, Psma1,
Timm10, Hibadh, Gsta2, Klk1b3, Rfk, Ppp1cb, Egf, Cnn3, Egln1, Nherf1, Ndufa5, Atp6v1a, Tmem9b, C1qbp, Echs1, Abcb10, Hnmt, Arhgap27, Rpl10, Creg1, Wdr12, Slc37a4, Ciapin1, Slc22a19, Tmem183a,
Tmem14c, Smad5, Gpm6a, Fbl, Mrpl28, Nomo1, Naxe, Canx, Gstt3, Fbp1, Use1, Psma5, Acta2, Fbxo9, Arf4, Nit1, Mccc1, Dynll2, Rab5if, Retsat, Atp5pb, Acsl3, Vdr

Down-regulated or lower (302):
Rbbp7, Cfl1, Galm, Nlgn2, Ggh, Banf1, Umod, Dnpep, C17h6orf62-ps1, Maf, Park7, Rps11, Cpt1a, Rps6, Tff3, Snx2, Ppp2cb, Odc1, Hao2, Hnrnpm, Rps3a, Tubb5, Stmn1, Slc25a4, Furin,
Trappc1, Mgst1, Rpl39, Slc25a45, Cdv3l1, Med1, Srrm2, Isyna1, S100a16, H1f0, Pdzk1ip1, Col4a1, Glmp, Gc, Cd302, Txnip, Sumo3, Dync1li2, Popdc2, Grhpr, Osbpl9, Mrpl53, Rpl12, G6pc1, Col6a3,
Hbs1l, Stmp1, Nid2, Abcb6, Slc6a18, Zfx, Maf1, Tprg1l, Ing4, Fbxw5, Atp5po, Psmb3, Larp4b, Lrp2, Slc19a1, Thap4, Cryab, Luc7l2, Idh3g, Podxl, Pck1, Tjp1, Mrps33, Folr1, Khk,
Guk1, Kgd4, Nptxr, Zfand6, Cavin3, Dhrs1, Ppp1ca, Sft2d1, Flna, Psme1, Msrb1, Psma2, Anapc11, Cxxc5, Tmem176a, Pcolce, Tmed7, Cyp4a8, Lamtor2, Gsta3, Timm8a1, Tmed10, Npc2, Mif, Tmem50a,
Pmvk, Ldha, Hspa8, Hpgd, Tns1, Aif1, Zfp219, Cox19, Eif5, Pts, Rarres2, Tmem147, Serf2, Tmem256, Clybl, Ltbp4, Dph3, Mesd, Bnip3l, Fcf1, Acox1, Ybx1, Btf3, Wdr83os, Uqcrh,
Eif2s1, Sdcbp, Glod5, Fn3k, G6pd, Tbce, Pef1, Cox5a, C5h1orf210, Ivns1abp, Kansl3, Agxt2, Rsrc2, Prph, Sptbn1, Bsnd, Snw1, Usp5, Glul, Pfdn1, Id2, Mag, Isg20l1, Dusp7, Atp5f1a,
Septin2, Ypel3, Rpl29, Tcp1, C18h18orf32, Defb1, Apoo, Atp5mc3, Serp1, Hk1, Col4a5, Sdhb, Spp1, Psmb10, Arpc1a, Tmed9, Fh, Rpl32, Mgp, Pecr, Gnptg, Rnls, Oser1, Aifm1, Anxa5,
Mrps25, Nedd4, C13h1orf115, UGT1A6, Rnaset2, Spp2, Tbca, Sf3b2, Pgap6, Erp29, Acsl4, Cdc42, Rnf5, Srsf5, Lypla1, Pnpla2, Pccb, Adora3, Rin2, Eef1b2, Cx3cl1, Fbln5, Pcsk7, Tpm2, Oplah,
Smc3, Dram2, Manba, Papss1, Prdx2, Hand1, Fam111a, Baat, S100a1, Kcna2, Mrps5, Calml4, Pcca, Bkgd, Coprs, Ndufa3, Cisd1, Mrpl30, G0s2, Rbpms2, Sult1c2a, Anapc2, Tacr1, Atp5mf, Ndrg1,
Acy1, Septin4, Pkig, Abhd14b, Bmal1, Fuom, Tmem150a, Cuta, Atp5mc1, Rpl35a, Gss, Tmlhe, Psat1, Rbm8a, Cox7a2l, RT1-Da, Swi5, Slc17a5, Prodh2, Wfdc2, Ppp1r1a, Mcrip2, Ren, Upb1, Mrpl16,
C20h6orf136, Ipmk, Tubb4b, Bex3, Aldh6a1, Gnb1, Hmgn1, Tgm2, Sar1b, RGD1561181, Krt7, Rab29, Tsc22d1, Atp6v1c1, Bloc1s2, Prc1, Slc25a3, Akap4, Inmt, Hadh, Nfib, Mrps12, Uqcrc2, Ankmy2, Eif3h,
Dst, Lrpap1, Aadat, Nr0b2, Ssna1, Atp5mc2, Wipf1, Dusp2, Baz1b, Itm2c, Bach1, C1h11orf58, Abcf2, Rps17, Tardbp, Psmd4, Hrg, Itpa, Pyroxd2, Shmt2, Rps8, Nrep, Pnrc1, Ndufb11, Msl2,
Cyp2e1, Tln1
